# BRD-K65182930_NVP-AUY922_HS578T_3_h_0.12_um

Organism: Homo sapiens
Source: Harmonizome dataset LINCS L1000 CMAP Signatures of Differentially Expressed Genes for Small Molecules
Set type: small molecule perturbation
Association: gene-small molecule associations by differential expression of gene following small molecule perturbation
Measurement: gene expression by L1000 assay

Increased expression (35):
JUN, SPR, APOE, NLGN4X, DDIT4, HSPA8, BEX3, HSP90AA1, BAG3, C1QA, HSP90AB1, SFTPC, IGKC, HSPA1A, SGK1, HMOX1, RPL31, DLK1, HSPA6, GLUL, ALDH1A1, COL9A3, FGFR2, DNAJA1, CACYBP,
DNAJB1, DNAJB2, LYZ, KRT13, HSPD1, HSPH1, 1060P11.3, CD40, ABCC5, COL2A1

Decreased expression (20):
ADD3 ADRB2 AREG BBOX1 CREB1 ERBB4 EREG HES1 IER3 MAP1B MAPT MYOF OXTR PLAT PNMA2 PTX3 SATB2 SFRP1 SNAP25 VCAN
